# FPGT-TNNI3K

Organism: Homo sapiens
Source: Harmonizome dataset LINCS L1000 CMAP CRISPR Knockout Consensus Signatures
Set type: gene perturbation
Association: gene-gene associations by differential expression of gene A following perturbation of gene B
Measurement: gene expression by L1000 assay

FPGT-TNNI3K readthrough (NCBI Entrez Gene Database, 100526835)

Increased expression (250):
RPS4Y1, ZW10, SFRP1, CRISP3, SLC6A8, KDM5D, CXCL9, SORL1, PCNA, TIMM9, ALDH1A1, EIF1AY, TCN1, SNCA, TGFBR3, PBX1, SLC39A8, NETO2, RARRES1, SLC27A2, LYZ, XK, FBL, ADGRG6, MAP7,
GPX3, C7, PTGER2, PODXL, NME4, S100A9, TPD52L1, NUCKS1, PCK1, CA2, ADAT1, CTSC, CDKN1B, CENPE, UBE2G2, COXFA4L2, FLNA, NSDHL, ZMIZ1, GCA, FCN1, ERAP2, ELANE, OPN3, FAM13A,
HEATR1, CLCA2, CDC20, CRIP2, GPR171, SRP72, SERPINE2, CREB3L2, OXA1L, CCR7, IMPA2, DDX3Y, PCOLCE2, MGLL, MATN2, GRB14, ANP32A, HADHA, THBS1, CYTL1, MS4A4A, CD14, IDO1, CA12, SERPINB3,
MPZL2, KAZN, H2AZ2, MECOM, KANK1, AKR1C3, CXCL12, GBP1, DDR2, S100A12, MRPL3, CFLAR, MTHFD1, CCNB2, KIF20A, FCGBP, SRM, GALNT14, PARP1, TNC, XPO7, PRKAG2, NOTCH2, ACLY, SLC3A1,
ANPEP, DDX21, IARS2, C1QB, IGFBP5, CTSG, NR2F2, CDS1, JADE1, TYMS, MRPS2, PRTN3, FCGR2A, RNPS1, LRIG1, THBD, GIMAP4, KCNJ15, DIXDC1, MS4A3, CXCL10, CAV1, ICMT, MCM9, FOXM1,
FGL2, HMGN5, RIOX2, CADPS2, PIP4K2A, HBD, PFKFB3, GSTM3, LIG1, LTA4H, RSL1D1, CD93, ST3GAL6, TM7SF3, CAV2, MARCKS, PCYOX1, PAK1, TSPAN12, PKP2, ERLIN1, KRT6B, GLTP, PCDH9, TMT1A,
ODAM, SRPX, AKR1B10, ALDH6A1, PLK1, CXCL11, UGT2A3, ACSM3, DKC1, BIRC5, ADIPOQ, MAP3K5, PDE4B, ZNF185, SLITRK5, PUS7, ATP1A1, UGDH, WWTR1, GIPC2, SLC2A4RG, FSCN1, LMNB1, RMND1, IRAK1,
SKAP2, IGLL1, STOM, ASPH, CYP4F3, AK4, NT5DC2, MDN1, PFAS, TDP1, SET, HSD11B1, HCLS1, SLC6A15, ST3GAL5, CEACAM8, TACC1, SNRPA, LY75, STK10, KARS1, NRN1, NR3C2, ANO10, ABCE1,
MNDA, NELL1, CCNA2, PGRMC2, AQP3, RASA4, PALMD, DMD, SPART, PCGF2, IMPDH2, ABCG1, RRS1, STUB1, ACP6, BTN3A3, CSTA, ANKS1A, ABCA8, NIP7, OXTR, PDZK1, IL15, SRPRB, PITX1,
SHCBP1, PAFAH1B1, ITSN1, SACS, PRMT2, RUNX3, SETD6, DPAGT1, PGCKA1, ACSL1, CST7, AZU1, ARG1, TRIM44, EMX2, ZNF91, GYG1, SEC61A1, SERPINA1, FERMT1, GBA3, GIMAP6, TUFM, BCR, NUBPL

Decreased expression (249):
XIC, ISG15, IFI6, ATF3, CCL20, ASS1, CDKN1A, GNAS, COL11A1, MYBPC1, BIK, MICAL2, EIF5A, CTSK, SPON2, IFI27, KRT19, CXCL8, MMP11, EMP1, CFB, CEMIP, RTN2, ASPN, MMP7,
MDK, CHAC1, PENK, RAMP1, EGR1, COL5A2, EGR3, ASNS, RPS27L, SFRP4, MXRA5, DDIT3, JUNB, PPP1R15A, LRRC15, SPINK1, TNFAIP3, CHIC2, GADD45A, KDM6A, TNFAIP6, CLDN4, SNAP25, CHI3L2, FOSB,
HSPB8, TSPO, PMAIP1, ZMYM2, IRF7, PGBD5, STEAP1, DCN, OAS1, SNAI2, ECM1, ISLR, IFT25, HAT1, INHBA, SORBS2, FUCA1, TUT7, TRIB3, CTSZ, CES1, COMP, ENC1, MLF1, GNG4,
HMOX1, LIF, PTN, STC2, ATF4, IFIT1, GPRC5A, MX1, H1-2, USP18, IL6, RNF6, MIR22HG, FSTL1, CCNB1, SPR, SERPINI1, LUM, THBS2, PLAAT3, GTF2IRD1, DNALI1, GTF2B, COL10A1, TPST2,
LGALS8, COX7B, HSPH1, MAFF, FOS, COL6A2, ERBIN, GPX1, SLC25A46, PAGE4, RBX1, SLC67A1, LY96, SEZ6L2, NAMPT, SPRED2, GMPR, CEL, COXFA4, MT1M, ATP6V1E1, CRABP2, CHMP5, H2AC6, NPY,
TPSAB1, TNNT1, ANKRD10, PGC, XBP1, BEX1, TMEM176A, TUBB2A, ARF3, RGS4, SMYD3, MCM2, HSPB1, CTH, CXCL13, PDP1, PFDN4, COL16A1, NBL1, DUSP5, JMJD1C, TNNC2, IER5, PARP12, EFR3A,
ACTA1, YPEL5, KLHL41, CHRNA1, CAPZA2, NCK1, H2BC12, IFI44, MMD, IFI35, BBLN, F5, NDUFA6, CKM, PTP4A3, IL32, TMEM59, DUSP14, OLFML2B, MYO1B, DCHS1, E2F2, TSC22D1, ABAT, FXYD3,
DYRK3, KLK5, WDR45, IFNGR1, IFITM3, PMEPA1, MYL11, ABHD11, BUD31, UFD1, MINK1, COL3A1, OAS2, NBR1, NEU1, LCN2, GUCY1A1, ELN, ITGAV, COL5A1, LY6G6D, IFITM1, ZC3H12A, SLC3A2, OLFML3,
CRISPLD2, LPXN, ADD3, CTSB, IRF9, MICU2, IRS2, FIS1, PHTF2, COX6C, SLC30A1, NDFIP1, ZNHIT1, MOSPD1, PALLD, MYL1, IFIT2, EDN1, TPPP3, AK5, MPC2, N4BP2L2, SH3BGR, POSTN, LBH,
YRDC, TNNC1, EGR2, CXCL2, GULP1, CLDN3, ADAM12, CNTNAP2, TEX10, CEBPG, PLPPR1, MYH3, SOHLH2, UQCR11, RHBDF1, COPS2, RSRC2, DUSP10, IFI44L, SARS1, TMC5, PRPF40A, PDLIM3, ZBED5

Link: https://ncbi.nlm.nih.gov/gene/100526835
